Clever-1 Site-Specific Vasculature Spleen GSE112805 1
Mus musculus, Enrichr library RNAseq Automatic GEO Signatures Mouse

Study: GSE112805
Set type: genes differentially expressed between conditions of a GEO RNA-seq study

Up-regulated or higher (250):
1700028B04Rik, 2610042L04Rik, 4930486L24Rik, 4930555G01Rik, Aacs, Abhd4, Abhd6, Abtb3, Ackr5, Acy3, Adamts15, Adamts18, Adrb1, AK157302, Akr1b1, Alyref2, Anxa11, Anxa2, Arhgdib, Arpc4, Atg9b, B3gnt6, B4galt4, Bin1, Btg2,
Card11, Ccnb1ip1, Cdc37, Cdk2, Chst7, Cldn5, Clvs2, Creld2, Ctnnbl1, Cyp51, Dbnl, Dhcr7, Diablo, Dnah11, Dok2, Dpf3, Dusp12, Ebp, Elovl2, Endog, Endou, Entpd4, Eps8l1, Etnk2, Fam110b,
Farp1, Fbln2, Fbp1, Fcgrt, Fdft1, Fdps, Fgf1, Fgfr1, Fkbp1a, Fkbp4, Fmo1, Fyn, Galnt11, Gart, Gas1, Gcat, Gch1, Glycam1, Gm10163, Gm10240, Gm10406, Gm10409, Gm11227, Gm11281, Gm12345,
Gm13370, Gm14094, Gm16077, Gm16477, Gm18445, Gm2237, Gm28438, Gm2974, Gm3002, Gm3020, Gm3095, Gm3164, Gm3194, Gm3252, Gm3298, Gm3373, Gm3375, Gm3383, Gm3411, Gm3453, Gm3558, Gm3636, Gm3667, Gm38050, Gm43369,
GM43738, Gm45140, Gm5292, Gm5436, Gm5795, Gm5796, Gm5828, Gm6123, Gm6356, Gm7224, Gm7823, Gm8108, Gm8159, Gm8356, Gm8420, Gm9013, GM9864, Gmpr, Gng11, Gpha2, Gphr, Grin2d, Gtf2i, H2-Aa, H2-Ab1,
Hdhd5, Hmgcr, Hs3st1, Hspa8, Hspbap1, Htra1, Hycc1, Ifi202b, Ighg2b, Insig1, Itsn1, Kcnj14, Kcnk5, Kctd7, Mpp1, Kif24, Klhl38, Ksr1, Lamtor3l, Lars2, Ldb2, Ldlr, Lrmda, Lrrc8d, Ltf,
Manf, Mlx, Mrpl15, Mtrnr2l7, Mvd, Mvk, Mybpc3, Ncoa4-ps, Ndrg1, Nid2, Nisch, Nnmt, Noct, Nos3, Npr1, Nsg1, Nt5dc2, Nuak2, Nudcd3, Nudt18, Odc1, Olfml2b, Oxa1l, Pcdhb10, Pea15a,
Pgm1, Phb1, Phex, Plce1, Plppr1, Pnp2, Preb, Prpf19, Psph, Rab3gap1, Rasgef1b, Rcbtb2, Rcn3, Ret, Rhoa, Rhobtb2, Rnls, Rpl15-ps2, Rpl15-ps6, Rps15, Rps26, Rps6kl1, Rtn1, Rtraf-ps, Sap30bp,
Sarnp, Scd2, Sdf2l1, Sdk1, Selenbp1, Serp2, Serpinh1, Sgip1, Sh3gl1, Shisa9, Slc29a4, Slc30a2, Slc37a2, Slc38a6, Slc3a2, Slc45a4, Slc6a16, Slc7a7, Slc7a8, Acat2, Sqle, Srebf1, St3gal3, Stc2, Stip1,
Supt16, Szrd1, Tbc1d4, Tert, Thg1l, Tkt, Tlr6, Tmem243, Tmem97, Tnfrsf10b, Trav7-1, Trpm4, Tsc22d1, Tspan5, Ttc27, Tuba1a, Tuba1b, Tubb6, Twf1, Ubd, Ube2ql1, Wdr31, Zfp369, Zfp395, Zfp941

Down-regulated or lower (250):
Ccar1, Unc5a, Arid4b, Ttn, Lilrb4b, Scaf11, Galnt15, Cysltr2, Arhgap5, Zfp982, Ephb6, Fcer1g, Nexn, Zfp979, Zfp52, Pcp4l1, Tmem47, Zfp960, Zfp874a, Ang, Ncoa4, Dmpk, Zfp72, Taok1, Gm4989,
Klhdc9, Prdx3, Prss23, Slc35f6, Tcf4, Gm4631, Gm3468, Sh3bgrl, Zfp994, Pttg1, Vwf, Zfp934, Zfp367, Ppp3cc, Fcrla, Gm42669, Bclaf1, F8, Zfp455, Casp8ap2, Gm5575, Tpr, Zfp160, Ttc14, Stab1,
Kmt2e, Gm17132, Atrx, Arl3, Rock1, B4galnt1, Eif3a, Rock2, Cxcl13, Ankrd12, Zfp748, mt-Cytb, Zfp950, Thoc2, Gcc2, Gm6563, Slk, Zfp930, Ppp1r12a, Prr36, Slit1, mt-Nd5, Ifi204, Zfp991, Gm11839,
Atp7b, Matr3, Irak4, Krabd5, Gcnt1, Phip, Hs6st2, Resf1, Gm15916, Dusp23, Gm6733, Pcsk5, Camk2b, Agmo, Zfp433, E030030I06Rik, Kitl, Cp, Nipbl, Fbxo34, Gm10033, Zfp951, Wt1, Mbtd1, Zfp958,
Bclaf3, Gm13136, Zfp808, Gm10382, Gm14399, Cd55, Rpl15-ps3, U2surp, Lrrcc1, Zfp1008, Rad50, Cwf19l2, Ppox, Scaper, 2610008E11Rik, AI987944, Fcho2, Ifi206, Prpf4b, Slc5a5, Zfhx4, Npb, Samd9l, Trpm7, Mndal,
Cd2ap, Nol8, BC005561, Zfp932, Zmat1, Raet1d, Raet1e, Gm42927, Nrxn1, Sostdc1, Pde7b, Psmb5, Gm15459, Pi4k2a, Pnn, Hsf3, Ror2, Zfp955b, Smc6, Filip1l, Upf3b, Gm14421, Zfp820, Nebl, Gm6139,
Pcm1, Golgb1, Zfp459, Ssb, Lgals4, Zbtb20, Caps2, Akap9, Zfp948, Cfap74, Rab6b, Gm17131, Rnase10, Vps13a, AU041133, Prex2, Zfp758, Pggt1b, Zfp62, Zfp943, Ppig, Rbbp8, Tasor2, Gm8113, Lcor,
Gm14660, Rbms1, Gm14419, Pnisr, Zfp781b, Clec4g, Ccdc88a, Lpar4, Sfxn2, Slc26a10, Ppp4r3b, Spata46, Prpf39, Gm37102, CH25-588N10.2, Syt15, Pf4, Diras2, Pcdh9, Piwil2, Reg2, Smc3, Esco1, Ccl6, Cntln,
Arid4a, Tmed5, Zfp975, Rev3l, Zfp712, Rps26-ps1, Fnbp4, Gm20939, Plcb1, Lcorl, Bend4, Rgs5, Ccdc150, Slc68a1, Map1b, Fcgr2b, Nemf, Zfp781a, Zfp51, Pla2g7, Esf1, Cfap126, D830030K20Rik, H60b, Haus3,
Gm5141, Smim10l1, Gm3052, Gabrd, Gm28557, Tmem184c, Bod1l, Prnd, Zfp677, Diaph2, Zfp942, Tfpi, Dek, Shtn1, Rb1cc1, Gm6781, Eea1, Zfp944, Tmf1, Nos1ap, Trip11, Phf3, Pla1a, Odf2l, 4930522L14Rik
